A549 FLLL32 100NM 72H
Homo sapiens, Enrichr library Sciplex Drug Perturbation Signatures 2025

Set type: genes differentially expressed after treatment with a drug or compound
Resource: https://jaspar.elixir.no/

Up-regulated or higher (499):
CNKSR2, SDCCAG8, PDLIM5, FBXL20, KLHL5, ZNF292, WWC1, NFX1, COBL, SNRPA1, CA12, FUS, OSBPL9, ARHGEF28, CHGB, SLC35D2, PMEPA1, PSEN1, MEGF9, SPG7, KLHDC10, SLC38A1, PDE10A, TSC22D1, STK17A,
AP2B1, MIDN, KATNIP, TTLL6, TMED10, LNPEP, MBD4, TNRC6B, ZNF280D, NCOA3, LRRFIP2, PRAG1, AKAP13, GOSR1, TBC1D8, PRSS23, PBX3, BCAS3, ALCAM, ZNF644, XIAP, GMDS, RORA, DCAKD, ATF7IP2,
SERPINE1, BCAS1, CYSTM1, UBR1, SLC12A2, INHBB, MAST4, DNAH5, TP63, DGKD, ABCC3, ERRFI1, MYCBP2, ARHGEF11, JMJD1C, UBE2G2, RAB11FIP1, GPCPD1, PABPC1, PIP5K1A, RFX2, SLC22A3, MACROD2, SIRT2, TRIP11,
TMEM41B, FILIP1, MAPK8, PCED1B, RPS5, LRP5, SSBP3, IGFBP4, UACA, RAB1A, AHNAK2, UBXN7, HIBADH, BTRC, RABAC1, FGA, EPS8, ARF4, INVS, LIPH, RPL23, MYO10, NEDD9, ARB2A, ARNT2,
TXNDC11, KIF16B, CRIM1, THSD4, ERCC6L2, CDK13, PPP1R9A, GPRC5A, DUSP5, TNFRSF21, CAMK1D, FAM13A, LGSN, RNASE12, KAT6B, HM13, MAP2K6, RAI14, TPM1, COL4A5, ABLIM1, PIAS1, LYST, KIFC3, PIK3R4,
DOCK9, TRAM1, CALU, ANKIB1, KIAA1671, EPC1, CATSPERB, PTPN9, CAMK2D, CYP20A1, NUFIP2, MUC5AC, PLEKHG2, TCP11L2, ZNF526, SHANK2, ZNF655, POLG2, AGTR1, YWHAQ, RABEPK, ESF1, UBASH3B, GOLGB1, BTBD9,
PHLDB2, SVIL, AKAP12, PATJ, GBE1, FER, TNS3, USP53, PLCB4, ORAI2, ANK3, MAPKAPK2, FOSL1, CAMKMT, FOXP1, CNTNAP3, TOM1L1, DNAH14, SPIDR, PER2, UNC13A, NF1, VPS51, KLF12, WDR26,
RHOBTB1, DENND5B, FAM169A, KLF3, RRBP1, RBBP6, PICALM, TBC1D2, FAM177A1, TBC1D12, MAPK6, ST8SIA4, RBPJ, CRY1, HIP1, TXNRD1, MGLL, PRKCA, HPGD, UBXN4, MTMR12, DENND4C, FN1, LRMDA, SMIM14,
KLF7, PHACTR4, PIBF1, COP1, LLGL2, RAB5A, SBNO1, SYAP1, CYP24A1, GON4L, RPL13A, UBE2H, LOC102724023, RAB6A, ZNF704, IMMP2L, FOCAD, JADE1, SLC7A11, CHKA, TTC19, CNTN1, ZSWIM5, AKT3, SEC31A,
MSH3, ZFAND3, CLMN, CDC42BPA, CDR2L, PLAUR, FGL1, ASPSCR1, PYGL, DEK, PCDH9, RBM39, DNM1, SBF2, ATG13, IPO9, LPGAT1, DSCAML1, THSD7A, USP13, GLYR1, B4GALT1, EMP1, NR4A3, RPL15,
PSPC1, RNF145, ETNK1, ANKMY2, DSTYK, GLG1, HEATR5B, JAZF1, MAGI3, IGFBP3, TFPI, SLC22A23, SLMAP, RAD52, BAZ2A, LUZP1, FBXW8, TTC39C, IL18, MLPH, ST6GAL2, PHF21A, CSNK1A1, GCC2, LIMCH1,
PDXK, YME1L1, ERBB3, NUP98, MED13, NR3C1, RIOK3, HERPUD1, ARID1B, FAM168B, FNDC3A, CAVIN1, VPS13A, TTC3, PTPRK, TRA2A, RIN2, POGZ, CPM, PDE7A, FBXO36, BRAF, SUMF1, HMGCS1, PDIA3,
EHBP1, RNF19A, ATXN10, VPS36, PTPRA, MAP3K20, TANGO6, CACNA2D1, AXL, GDNF, MFHAS1, TMOD3, BABAM2, GFPT1, RPS6, DARS1, GOLM2, LOC112694756, FNDC3B, KDM5A, ZBTB20, ECE1, TM4SF1, RERE, NECTIN2,
NT5C3A, UBTF, TNFRSF10B, EPB41L5, ARFGEF3, NEMF, FOXN2, GRAMD1B, ETFA, AUTS2, BRWD3, HIPK2, MYO9A, CREB3L2, PHLPP1, CELF1, KDM5B, P4HB, RBFOX2, URI1, ARHGEF12, PLOD2, SEZ6L2, PAQR5, RPL37,
GCNT2, SLC35F3, TOGARAM1, PDGFD, MRPL48, BNIP3L, APPBP2, TGFB2, PDE4B, ST3GAL1, CXADR, AZIN2, BICC1, RAB3B, PAPPA, PDE1C, DDX17, ITGB4, EDN1, RBM23, BTBD7, NRG1, MAST2, KLF6, GCLC,
GTF3C1, SYNE2, LMNA, DCTN4, GAN, STXBP5, BASP1, SPATA6L, SUPT20H, TCP11L1, DECR1, MCU, EWSR1, PLEKHA7, SEMA3C, PDXDC1, RALGAPA1, IFT81, SPATS2, IPO7, MNAT1, CKAP4, PON2, ANXA13, PPP4R1,
CTDSPL, LARGE1, WASF2, TM9SF3, SLTM, RAB2A, NDUFAF7, DTNB, PTPRM, TSPAN14, SMOX, MMAB, CYTH3, GLS2, PPP1R13B, ESYT2, NSD1, NBEA, POLR2A, OSBPL2, VIM, SRGAP1, SLC23A1, GDF15, RHPN2,
CACNA1D, RARRES1, CNOT10, PUM1, GSE1, ACACA, P3H2, ITPRIPL2, NBAS, TMEM131, SLC2A3, TPCN1, ZFC3H1, SLC39A6, EXOC6, ZP3, CP, WSB1, SLC35G2, FBXO11, RAP1GAP2, NR4A1, STAT6, BMPR1B, NCOA2,
RBMS2, TANC2, SLC39A11, ARHGAP26, TMEM39A, CLIP2, USP34, AGR2, TENM3, CSGALNACT1, RIN3, LDLRAD4, DIP2C, EEPD1, COG7, DRC4, TMEM156, SEL1L, ST3GAL3, YTHDF3, RNF149, PACS1, PLCB1, DSTN, MYADM,
RHOF, MUC5B, DOCK4, FBXW7, FAM107B, PRKCSH, CNOT2, ARFGEF1, MINDY2, PTBP3, PDSS2, ACSL3, EIF2A, ATP6V0A1, WDR72, SIPA1L3, NINL, SOX4, OGA, RPS6KA3, NCEH1, KDM6A, SMG5, OSBP

Down-regulated or lower (500):
EFNA5, GAPDH, NUMB, HEATR1, EXO1, POLK, CDCA2, ATIC, CENPB, GRIN2D, EEA1, STAU1, PERP, LRIF1, PRRC2C, PPP1R12A, SMIM44, PRDX1, CRK, LRIG1, PTBP1, DPY19L1, PUS7, KRT7, GPX2,
CCSER2, PCDHB16, EEF1B2, RTN3, PTGR1, LY6E, BSG, ELF2, STARD7, COASY, RSBN1L, FLNA, PHKA2, PHGDH, CDK5RAP2, EIF4G2, AGFG1, BRD1, NUCB1, ELF3, BLTP3A, SLF2, KRT18, PRC1, PPP6R3,
BRI3BP, MPG, RPL32, SDC1, MIA2, MCM9, TAOK1, RILPL1, KIF21A, VPS35, TPI1, TACC2, RAD23A, CARNMT1, EGLN1, CRTC3, GPR39, TXN2, GPC6, BAZ1B, GART, DIS3L, MCMBP, FANCI, CKAP5,
RNF103-CHMP3, PROC, SNX17, RPS24, TASOR2, ARPP19, TMCC1, POTEF, RBM15, KTN1, ZNRF3, SIPA1L1, RAB3GAP2, CPLX2, NSA2, CCDC138, CEP152, EREG, RAD51B, IQSEC2, FRAS1, GANAB, TTC21B, ZZEF1, CTSB,
CBX1, CLPTM1, AKR1B10, RUNDC1, ADAM10, UBE2E2, NUCKS1, TNFRSF1A, MSH2, ADCY8, CTSD, HNRNPLL, PPP1R12B, KLF5, SH3PXD2A, ASPH, DHRS3, FOXK2, SYNCRIP, SMAD6, SET, RPN2, PECR, CDC27, NQO1,
ABR, TOP3A, XRCC5, RAD54L2, KDM2A, M6PR, P3H4, SOCS5, RPLP0, COX8A, CREBBP, ABCC4, DCTN2, ACBD6, ERC2, TBX18, ZFHX3, PSMD12, PNPT1, NEO1, RAB33B, SIK3, AP3D1, LRP8, TBL1XR1,
DCLK2, HOMER2, TMEM135, MRTFA, PCSK6, POLR2L, NUMA1, GRIN2B, DHDDS, PHLPP2, VPS72, DST, CD109, PRPF40A, GTF2F2, DROSHA, G3BP1, KIAA1958, CBFB, TCF7L2, PDCD6IP, ABCC2, EIF4G3, NEDD4L, NFE2L1,
MED13L, ZRANB3, LDLRAD3, PRIM2, DIS3L2, DEAF1, SLC25A16, EIF5AL1, KPNA6, DDX6, VPS13C, FGD4, SPTBN1, LPCAT3, STIL, ATXN2, CLU, ESCO2, NRP1, FMNL2, CEMIP2, FANCA, ATP8B1, PPM1G, TOP2A,
CCT3, SMG1, ZC3H3, AVEN, AKR1C3, SCD, ERH, GSPT1, WDR44, HPCAL1, POLN, SF3B2, FBXO17, ABTB3, DYNC1H1, ANXA1, GPC1, BAZ1A, SMG6, DMXL2, HSP90AB1, PDIA6, HADHA, CALM1, CCT7,
IREB2, SLC6A6, TUBA1B, MCM4, NETO2, RNF216, NAA50, EPB41, PCM1, ACLY, MKI67, SF3B1, KDELR1, NACC2, GINS1, ABCC1, TPR, UBR5, LIMD1, WWTR1, LRPPRC, GTF2I, ATAD5, PAFAH1B1, MUSK,
FHL2, STX1A, AKR1B1, NRIP1, ATP2B1, RPL37A, NCAPD2, HERC2, DNM2, LDLR, ASAP1, CASTOR2, REV3L, PLPP1, FADS2, LRP10, NUDC, MELK, PHC3, LMAN1, PLD3, NAP1L1, FAT1, HIF1A, PDS5A,
MARCHF6, KRT81, PLEC, CENPF, UBL4A, PDZD8, STRN3, UGDH, VCP, SLC2A6, MBNL1, ANXA2, TAF15, USP32, UCK2, DNAJC5, SIK2, XRCC6, NAA15, KMT2A, EXOC1, MRPL13, ZFR, CTCF, FAM135A,
UBN1, ERC1, ZC3HAV1, BCAT2, ASCC1, TMEM245, KRT8, WWOX, CMIP, KMT2C, KIF20B, DSG2, POU2F1, CHD1, RPL35, SERBP1, LNX1, ZMAT4, KPNB1, NPAS2, MGST1, MYO1B, SERPINA2, RC3H2, WDFY3,
FAF1, EIF3I, RPS29, RPH3AL, IRF3, MORC4, SIN3A, FRMD3, NOP56, IGF2BP1, ATAD2, MRPS11, MAPKAP1, TMED9, SLC1A5, TRAPPC12, CHD3, PLA2G4A, XPR1, PDE3A, SLX4IP, NSD3, ENO1, OGDH, PSMF1,
FTH1, METTL2B, BPTF, NRCAM, AKR1C1, SPPL3, ITCH, LDHA, EEIG1, SKIC3, CWF19L1, ECHDC1, CUEDC1, STX8, PRKDC, KDM3B, CHD4, PTK2, MGAT5, ITGA6, VDAC2, RNF111, TAPBP, AGPAT5, NFIB,
AURKB, TALDO1, RNF213, MSH6, SFTPA2, S100A6, S100A4, BLVRB, KANK2, ARL15, MAP4, HMOX1, CAPNS1, XPO5, ATP1A4, ABTB2, SETD5, PFN1, TUBB, TMEM120B, MCM6, BRIP1, TENT4B, BLTP2, VMP1,
USP9X, OLA1, CADM1, LIMA1, AUP1, PPIG, ANKRD17, ASPM, ASXL2, CST3, UBA2, COMMD1, INO80, CMSS1, ACTN4, PSMA3, SLC3A2, PEAK1, CEACAM6, TRIM37, TBCA, KATNBL1, KANSL1, ERBIN, PTGES3,
FTSJ3, GARRE1, TFCP2, MYLK, SEPTIN9, TGIF1, PHF14, RPLP1, TAF3, CNTRL, MCM10, ALDH3A1, PHF20, EPB41L1, TKT, RBL1, G6PC3, ERMP1, SURF4, PAICS, GCLM, SLC7A5, BLTP3B, AKR1C2, GABPB1,
TACC3, ALDH1A1, CENPP, CSE1L, CHD8, PSMD8, RAB10, PKM, RBL2, CEP350, FTL, UBE2G1, PCYOX1, MASTL, ALDH7A1, ARHGAP21, ANAPC11, XPO1, CEP85L, PHIP, TBC1D22A, ARHGAP11B, SPC25, LPP, SUMF2,
CLIP1, ATP1B1, ZNF652, DIAPH3, MPZL1, PSMC4, KIAA0232, MAP7, APBB2, SMAD3, EGFR, RTN4, IGF1R, BRCA1, TRIM33, DNA2, ELOF1, TMEM182, CHD9, RHBDD3, DTL, MYO19, GPS1, RDH10, HNRNPU
